Organism: Homo sapiens
Source: Harmonizome dataset LINCS L1000 CMAP Chemical Perturbation Consensus Signatures
Set type: small molecule perturbation
Association: gene-small molecule associations by differential expression of gene following small molecule perturbation
Measurement: gene expression by L1000 assay

Increased expression (2):
- CEBPE (CCAAT enhancer binding protein epsilon)
- GASK1B (golgi associated kinase 1B)

Decreased expression (4):
GAPDH RPS10 NACA RPS14

Set: BRD-K64615396
